Organism: Homo sapiens
Source: Enrichr library LINCS L1000 Chem Pert
Set type: genes differentially expressed after treatment with a drug or compound
Resource: https://clue.io/

Up-regulated or higher (113):
ABHD4 ABI1 AHCYL1 AMIGO2 ANPEP ARHGEF18 ARHGEF3 BAG3 BTG2 CCDC92 CCN1 CD44 CD9 CDC42EP3 CDKN1A CERS6 CFB COPS7A CRYBG1 CX3CR1 DDB2 EFR3A EMP3 ENC1 FCMR
FDXR FOSL1 GABRP GADD45A GLIPR1 GRIA2 GSDME H2AC6 H2BC12 H2BC12L H2BC5 HIPK1 HLA-DQA1 HMG20B HOMER3 HSD11B1 HTATIP2 IER5 IFI16 IL7R ITGA3 KIF20A LAMA3 LAMP1 LCN2
LGALS1 LGALS4 LRP10 MMP7 MT1E MT1F MT1G MT1H MT1HL1 MT1X MT2A MYOF NMU NT5E PCSK1N PDGFC PDZK1IP1 PHLDA2 PIK3CA PIK3IP1 PLAC8 PLAU PNMA8A PRKCA PSMD9
RAP2B RFX5 RND3 RPS27L RPS6KA1 S100A10 S100A11 S100A6 SCG2 SCGB2A2 SCNN1A SCPEP1 SERPINA1 SERPINB5 SERPINE1 SESN1 SEZ6L2 SFXN3 SLC2A5 SLC67A1 STK17A TCEAL9 TGFB1 TIGAR TIMP1
TM4SF1 TM9SF3 TMEM158 TMT1A TOB1 TRIM22 TRPS1 TWF2 TXNIP UPF3A WNK1 ZMAT3 ZNF91

Down-regulated or lower (95):
ACTA1, ADIRF, AGPAT5, AKR1C1, AKR1C2, ALCAM, ANK3, AQP1, ARPP19, AUTS2, B4GALT5, BAD, CD34, CD36, CDH11, CDK1, CDK4, CHEK2, CHSY1, COBLL1, COL14A1, COL1A1, COL1A2, COL3A1, COL6A3,
CXCL12, DDX3Y, DICER1, DMAC2L, DMD, DPYSL2, EDNRB, EFNB2, EIF1AY, ENPP2, ERBB3, ERG, FABP5, FRZB, GRWD1, GULP1, HILPDA, HMGA2, HMGB3, HSPD1, IFI44L, IFIT1, IGFBP5, IGL, IL1R1,
IMPA2, JAM3, KDM5D, LOC100272216, LPCAT1, LRIG1, LXN, MBOAT7, MBP, MFAP2, MME, MTHFD2, MX1, MYBPC1, MYC, MYO5C, NCOA3, NEAT1, NETO2, NOTCH3, NR4A1, NRCAM, NREP, OXA1L, P2RY14,
PACSIN3, POLE2, PPP1R14B, PUDP, PXMP2, RELN, S100P, SLC25A6, SLC27A2, SLIT2, SNX5, SPEN, SPTAN1, STC2, TFPI2, TIMP3, TMEM47, TOP2A, UBE2C, VCAM1

Gene set: LJP008 HEPG2 24H-MK-1775-10
